Silenced gene: OXSM
Species: Homo sapiens
Database: CM4AI KOLF21J CRISPRi Gene Perturbation Atlas, Harmonizome

Up-regulated genes (307):
ABCA10, ABCD3, ABHD15, ACAN, ACE2, ACSL6, ACY3, ADAM12, ADAM33, ADAM8, ADIRF, ALDH3B1, ALG10B, ANXA9, APPBP2, AQP3, ARG1, ARHGAP36, ARID5A, ASMT, AXDND1, B3GNT9, BEST4, BLM, BMP4,
BNC1, BTBD9, C11orf87, C20orf144, C2CD4D, C2orf92, C5AR1, CABP2, CACNG1, CAMK1, CARNS1, CASQ1, CCDC169, CCDC187, CCDC71, CCDC73, CCDC78, CD38, CD68, CEP135, CES3, CFAP299, CHAD, CHIT1, CLCN1,
CLDN5, CMTM2, CNOT2, COL16A1, COL19A1, COPB2, CORO6, CPLX1, CPNE5, CRYBG2, CTSO, CXCR6, CYP3A4, CYTH3, DDTL, DLGAP1, DRD4, DUSP26, DZIP1L, EBF3, ECT2L, EDAR, EDDM3A, EDN2, EFCAB5,
EFCAB8, EGFL8, EIF4E1B, EME2, EMID1, ENPEP, ENPP6, ENTPD2, EPN3, EPX, ERAS, ERFL, ESPNL, FAM168A, FAM209B, FAM221B, FAM3D, FBXO25, FGF4, FLT1, FNDC8, FOXJ1, FRK, GABRQ, GCOM1,
GET4, GJC2, GLRB, GLYATL1B, GMIP, GOLGA6A, GOLGA6L4, GPR61, GRIN3A, GRM2, GSDMD, GUCY2D, GUCY2F, H2BC21, H4C14, HAPLN1, HEPHL1, HES4, HGD, HLA-G, HPCA, HTR1F, HTRA2, IL11, IL17C,
IL17D, IL1R1, INF2, INSL6, ITGA11, KCNA6, KCNAB3, KCNJ8, KEL, KIF13A, KLHL6, KRTAP13-4, LCN10, LOC112694756, LOXL4, LPCAT3, LRRC43, LRRC61, LTB4R2, MADCAM1, MAOA, MBTD1, MEP1B, METTL27, MMP1,
MRPL22, MSANTD1, MSC, MST1R, MTDH, MYMX, MYOM3, MYOT, MYOZ1, NANOS3, NAV3, NBPF10, NEK2, NELL1, NKD2, NKX3-1, NLRP2, NOD2, NPIPA5, NPSR1, NRG2, NTN1, NYX, OLIG1, OPLAH,
OPRL1, OPTC, OR13H1, OR4M2, OR52H1, OR8D4, OTOGL, OVCH2, OVOL3, OXLD1, PARP15, PCDHA1, PCDHA7, PCDHB4, PCDHGA4, PCSK1, PDE6C, PDZD4, PDZD9, PGF, PHF6, PIGZ, PLA2G2A, PLAAT4, PLEKHA2,
PLPBP, POLR3E, POMC, POU5F2, PRRT1, PSMA8, PTAFR, PTGDS, PTGER4, PTX3, PWWP3B, PXT1, R3HDML, RAB3IL1, RAB41, RASA4B, RASL10A, RBM11, RBM6, RDH16, REL, RELN, REP15, RGL4, RGS8,
RHOJ, RIPOR1, RLBP1, RNLS, RPL3L, RRAGC, RSPH4A, RTBDN, RTN4, SCARF1, SCEL, SCPPPQ1, SCT, SEMA3G, SERPINA5, SFTPB, SKIL, SLA, SLC13A5, SLC26A3, SLC39A4, SLC3A1, SLC45A2, SLC52A1, SLC5A11,
SLC7A7, SLFN11, SLITRK3, SOAT1, SOSTDC1, SOX1, SP100, SPACDR, SPAG8, SPAM1, SPI1, SPINT3, SPN, SPOCD1, SPOCK2, STAB2, STAG2, STYXL2, SUN3, SV2C, SYNDIG1L, TBX6, TCEANC, TECRL, TENT5D,
TERB1, TEX261, TEX29, TGFBI, TIGD3, TINCR, TM2D3, TM4SF1, TMEM179, TMEM217, TRAF3IP3, TRANK1, TRDN, UPK2, URB1, VIPR1, VSIG10L2, VWC2L, WDR93, XKRX, ZAR1L, ZDHHC13, ZMYND12, ZNF396, ZNF404,
ZNF417, ZNF497, ZNF547, ZNF582, ZNF583, ZNF70, ZPLD1
